Organism: Homo sapiens
Source: Enrichr library HDSigDB Human 2021
Set type: gene signatures collected for Huntington's disease research
Resource: https://www.hdinhd.org/

Genes (1887):
RRP8, DPH3P1, TIFA, TOR3A, ATOH8, YBX3, UFM1, PCTP, UQCRFS1, PYROXD1, SOX17, RANBP9, SIM2, DNM2, PTCD1, TTI2, DHX37, ELOF1, POLR1E, DPH2, CHCHD5, GDI2, TEAD3, STARD10, PES1,
CETN2, BAHD1, SLPI, DCAF13, MRAS, PFDN6, NDUFA7, RIOK1, CDC26, HCK, BATF, UTP25, SLC43A2, TMEM176A, DUSP8, SLC16A6, KDSR, TMEM256, NSF, CD163, EIF4EBP1, CISH, SLC47A1, TMEFF1, SPRING1,
UBE2D3, YAF2, KCTD8, TMEM81, DEDD, RRP9, ATP5F1E, NTMT1, TRAPPC6A, SAV1, SIKE1, ZNF775, THAP11, MAP1LC3B, SON, ITGA5, TRMT6, THBS1, NME2P1, CHURC1, ZNF598, MAP3K8, POLR2J2, SOCS4, MS4A15,
MCFD2, LSM4, AREG, SLC22A4, RPS29, CHI3L1, COBL, ARID5A, SELENOK, RABAC1, OR1A1, TTC38, DDX47, SLA, MAPK8IP2, TUBA1B, SNAPC5, RNF19B, SLC9B2, UBE2E3, CFB, LONRF3, AKR1C3, EDEM3, USPL1,
KIR2DS3, LSM1, GABARAPL3, FOXL2, GUK1, RAB3IP, TRMT10A, APRT, CXCR4, TPST2, EIF3M, FBXW5, TSC22D3, CEBPD, ADCK2, ETV5, MAFA, MKNK2, RUNDC1, H2AX, TBCE, GLUD2, RPP25L, TBPL1, NANOS1,
GABPB1, FYB2, CCDC32, CD68, CSPP1, POMGNT2, SPINT3, COA7, VEZF1, POLR2F, ASNSD1, CENPP, UCK2, VDR, GADD45GIP1, NPM1, UTP14C, TBP, MIF4GD, CCT2, IPO5, TGM2, MAD2L2, FPR1, RLF,
CSRNP1, RPL18, JAGN1, RPS16, TBL3, NUDCD1, RPS11, REEP3, SLC47A2, FCMR, RNF167, KRTAP19-3, EXOSC5, PSMC4, IPMK, P4HA1, DPH5, OSBPL2, GADD45B, ZNF143, MC5R, CNIH1, WBP2, PHF1, H2BC11,
SLC19A2, CHAF1B, LAGE3, MT1X, DNAJA3, CLTB, FAU, OBP2B, PDK4, NUBP2, CLEC18C, UBA52, FKBP9, SLC39A14, EFTUD2, SERHL, LBP, DUSP23, PVR, SHQ1, CH25H, PFDN5, INTS8, INHBB, CDK11A,
RALY, MON1A, NDUFA2, DNTTIP2, RARRES1, SNX5, FOXE1, MTMR14, DENND4A, MAPKAPK2, SAA1, MEA1, CNR1, RAF1, NETO2, TMEM150A, STK40, KIR2DS2, RAB5IF, MACIR, BLVRB, ADORA3, HSPBAP1, ALDH1L1, MRPL34,
BAX, RARA, POMT2, DAZAP2, CRK, QRFP, VIPR2, NRBP1, BMPR1B, SQOR, KLHL23, PPP1R11, STIP1, EAF1, ZNF641, ERI3, MRPL24, HES1, MAD2L1, PXMP2, TFG, SSX2IP, ARFGAP3, KRTCAP2, TIMM10,
ATIC, KRTAP19-1, ANKRD54, ISG20L2, TTF2, DDX49, DCAF4L2, FYTTD1, CCNE1, TBC1D22B, COG4, PRDX2, CENPX, ALOX5AP, TEX10, FLOT1, EDN1, AGTRAP, DCUN1D4, NDUFA3, ELL2, AKR1C4, NKX3-1, AZI2, TRIT1,
PCSK1, PPAN-P2RY11, FOXO3, HM13, COPS3, ABTB1, SELENOS, TSPAN5, CTSV, ATP6V0D1, MMP3, BEX2, NDUFA13, SERPINA3, CDCA5, KLHL30, GTF2E2, CHAC1, TXNL1, NNMT, RPF2, MARCHF3, DEDD2, ANXA2P2, MRPL54,
GALNT14, RORC, DAXX, ANAPC11, NAF1, TXNL4A, RPP21, ERCC1, MAPKAPK5, DPH3, IP6K3, RUVBL2, EFNA1, MCPH1, C1QA, E2F4, DDX23, EIF4A3, PIGT, CHST3, HP, NTAQ1, EXOSC1, RNH1, RPS19,
POP7, POLR1D, RPL17, KIR2DL1, MACROH2A1, PLEKHM2, ZC3H12A, KIR3DL2, SRGN, PSMA7, GABARAPL1, SSNA1, CNPY3, GZMB, POLR2J3, MSR1, SAMTOR, EFNA2, H1-5, STK17B, OXR1, GSPT1, MEDAG, BAG1, DUSP14,
CTSL, DPF2, OR2F2, MAP2K7, ALKBH2, ZMAT5, NUP98, TSPAN10, NAA11, NMT1, LSG1, EEPD1, EMC3, SMARCB1, MFGE8, VPS28, RAB15, RPP25, EIF3K, MAP2K2, MAPK3, LMO4, CTNNAL1, SENP3, PLP2,
MFSD12, PPP1R18, ZBTB11, EZH2, ZPR1, NAA15, COPS9, KDM1A, BRMS1, SHMT2, KCNK9, C4A, POLR3E, NRG2, NKAIN4, OTUD6A, PTRH2, PUS3, NR1H2, BRI3, HSPH1, SPTSSA, THAP2, EXOC8, CCDC137,
PNPLA8, APOL2, MAFF, NOC2L, PXK, CLPTM1, TTC13, MRPL40, TMEM120A, PIP4P1, SAT2, UTP18, EGLN3, SLCO4A1, SDC4, CCT4, KIR2DP1, THBS2, SCN3B, MRPS23, DAPK3, COASY, FBL, SMYD2, ZNHIT1,
SDHAF2, LRFN3, SLC25A33, PPP1R15B, UBTD1, ELF1, PHF5A, TGIF1, NME1, IFT22, RSL1D1, ZNF622, SNRNP40, EIF3H, SYF2, ATP1A1, SH3RF1, ST6GALNAC6, CCT5, KLF11, CCDC71L, SCNM1, RAB29, RYK, TADA2A,
ABCF2-H2BK1, SNRPD2, GFUS, VARS1, PPP1R7, RHOU, MIF, ART3, EMC6, RELB, KAT8, BCL2L12, MED28, SRM, MCMBP, ZNHIT2, PRICKLE3, TOLLIP, STAT5B, TBK1, CGREF1, PPIL1, GOLT1B, H1-2, SGCA,
SLC16A10, MMP8, GALNT15, BYSL, B3GAT3, OTUB1, GADD45A, LCE3B, AMFR, TMEM183BP, ETS2, ZDHHC20, AK9, TREM1, THOC6, PHC2, NEU4, STK16, S100A13, HTATIP2, TMEM100, PKIG, HBP1, CALR, LSM14B,
NLE1, PRUNE1, DIAPH1, NUPR1, GGT7, ATG9A, ANAPC2, RNF181, HSD17B10, UBA2, PRPS1, JSRP1, SKIL, SYNGR2, STK11, FCGR3A, MLX, TMEM11, CD320, IFI30, STAM2, RPL9, DNAJB6, ANKRD49, ADAM17,
SLC15A4, ST6GALNAC3, NPBWR1, S100G, TP53BP2, GCNT4, HSPE1, PELI3, MED11, CLEC18A, SPSB1, SUMO2, PRDX4, ADRA1D, RPS2, S100A8, UBQLN1, IFITM3, HCFC2, RPP38, CLEC18B, ADAMTS17, FNDC3B, UQCRFS1P1, SH2B2,
PAFAH1B3, FKBP4, HAT1, MRPL33, MED21, NPRL2, SEC13, XRN2, TIMM9, SLC22A5, TAF1D, GDF7, SCHIP1, LMNB1, CR1L, HSF1, RPL8, SAMSN1, CIB1, MAPK12, CCT8, ETV6, CUTA, COMT, TBCC,
MRPS26, ARF1, GRAP, UBE2W, MED8, RHOG, CD2BP2, RACK1, POMGNT1, H1-7, PPP1CA, TAF10, SLC50A1, YIPF2, STYXL1, TIPARP, RND3, SYS1, HOXA13, LDLRAD3, PANX2, BOLL, RPS19BP1, ADM, RAE1,
RAB5C, RBM27, ACTR1A, GLRX2, HK2, NDUFS8, GRWD1, ENO1, UCK1, EOMES, UBXN1, PRCC, CDK2AP2, RXRB, GRAMD1A, ENOX2, HYAL2, FKBP5, TXLNG, SLC7A5, SLC2A14, HS6ST3, SPATA24, POLR1H, OSTM1,
SGTA, NT5C, ATOX1, PTX3, DNAJC8, TMEM258, MT2A, CCL15, NPAS2, CDC37L1, AP2A1, USP28, POLR2E, SELENOM, ACOT13, SERPINC1, MPV17L2, NKX6-2, ADAMTS4, GSC2, ZNF880, YPEL3, HSPA13, KLF9, KARS1,
PLLP, PDPN, SRP68, LCE3C, EIF3G, RSL24D1, PPAT, POLR2H, PPAN, DIMT1, RHOB, INTS10, TXNDC11, ATG12, GBX2, WDR74, POLD3, CNOT8, PEMT, POU3F2, FJX1, PSME3, TMEM138, PPP3CC, GRAPL,
ZNF593, ILF2, CCDC124, ULK1, RIOX2, PHLDA1, GATC, MITF, MPZL2, LHFPL4, YIPF3, EIF3L, NFKB2, TMEM102, CUEDC2, KRTAP19-5, SSR4, MORN2, UXT, DDX59, PTP4A2, TRMT112, ATAD3C, KIR2DL3, PDIA4,
SNN, ELK1, ZNF511, NOA1, MIIP, GZMH, STAMBP, RHBDD2, RRP15, PTTG1IP, KIR2DS5, XTBD1, NFKBIB, CENPV, MAF1, GMPS, NUDC, CSNK1A1, YWHAH, HINFP, GPN1, VPS4A, NR1D1, SRXN1, AAR2,
NFKB1, IL33R, SLC22A3, RAD1, ATAD3B, CDK11B, DCAF12, CDYL, GPX2, UTP14A, SNORC, SIRPA, CXCL6, PDRG1, KIR2DL2, ECHDC3, CYP1B1, CP, HAUS7, EIF2AK3, FNBP1L, CYP19A1, COX14, MMRN1, DRC10,
NFKBIA, RPA1, IER5, KANSL1L, MPST, RAMP1, BOD1, KBTBD8, DVL1, LAYN, PAK1IP1, COX5B, TIMM44, DUSP22, METTL22, KLF15, TNIP2, KIR2DL4, KCNK15, NOP2, SIVA1, KLHL21, GTF2H5, NEDD4, CNOT10,
AFTPH, CPSF4, MS4A4A, LTV1, GPX3, GKAP1, IFITM2, SERP1, MID1IP1, SERINC2, AKR1C2, ATP5F1EP2, KIR3DS1, CGRRF1, NPC1, MKX, CINP, PWP2, BUD13, PSMG1, R3HDM4, APOLD1, DLL4, GID4, BCL2L1,
PRRG1, FBLN2, FAM107A, BRIX1, CBLL2, PSMC3, AATF, URB2, DAGLB, IMP4, SEPTIN10, PGAM5, LSM7, STK3, LENG1, ALPK1, PUS7, TIMM8B, KIR2DS1, UQCC3, TXNDC12, GET3, UBALD2, STAT3, OR1L6,
S1PR1, RPS24, GLA, TMUB1, ITGA10, DCAF4, TRIM28, WDR83OS, RRP12, MRPS18B, MITD1, KCTD2, MED29, E2F6, IMPDH2, F2RL3, ERO1A, SAA2, CCDC62, ELMO2, NOP10, HOXC10, RHBDF2, SQSTM1, ZFAND5,
FOXO1, GPX4, EEF1D, NFIL3, TTC33, TFPT, PIWIL2, CTPS1, GTF2IRD1, HSPD1, MT4, UBE2Q2, MRPL32, FCER1G, VAX1, ORMDL2, IFRD1, NIFK, PSMB3, UCP3, SIK1, SAMD1, FAM50A, SDF2, ATAD2,
EIF3B, CCDC86, CHCHD2P9, SIRAL1, STX8, TMEM140, CALCOCO2, LONRF1, RINT1, PLPBP, B4GALT5, RARRES2, PIGQ, PSMD3, PEA15, DUS3L, HEBP2, FGF13, CDK4, TRIR, SPMIP8, THOP1, TPD52L1, IRF2BPL, DDX39A,
CDC7, TALDO1, WDCP, EMD, ZW10, PFDN2, DEPP1, NR2C2AP, TIMM17B, GTF2H1, TUBA4A, POLR2D, STUB1, SLC37A1, TDH, MANEA, AKR1A1, TCP1, CREBRF, SNRNP48, LIX1L, NANS, SP3, THBD, KRTAP19-6,
KIR3DP1, TMED5, ZBTB2, CYP4B1, COA8, ANXA2, ASNS, RAN, LCE3E, POLR2J, CAST, FOXK2, STRN3, RRP36, LYRM4, POLD2, YARS1, PTTG2, NDUFB11, LRP10, THAP7, TKT, TGS1, CLDN5, BAZ1A,
CASP7, ZSCAN21, LIN37, DDX10, KATNA1, TRAPPC3, FTSJ1, KIAA0040, SLC2A3, MICOS13, MOB3B, NAT9, ZNRD2, TLX3, MRPL23, TAX1BP1, AGO2, SLC3A2, MS4A4E, HIKESHI, RRM2B, TCIM, SMAP1, PNPLA6, RAB20,
KIR2DL5B, CIAO2B, UFC1, RASD1, CD79B, NCKAP1, EDNRB, IPO7, RASL10B, GREM1, EEF1AKMT1, ZBTB41, UCHL3, PPID, SERAC1, TFIP11, JMJD6, RPS20, FLAD1, FURIN, NKIRAS1, GCLM, CREB3, LSM2, UBIAD1,
CHMP1B, MRPS15, ALKBH1, APEH, IFNGR1, STOML2, RNASEH2C, UBASH3B, COMMD6, MPDU1, SELENOI, PCBD1, TCN2, TMSB10, RPL35A, PPM1G, CMSS1, GEMIN6, EMG1, E2F3, H3C13, LCORL, RPL28, FAM174C, NUP35,
C3AR1, PCGF5, HAUS2, PARP9, KXD1, CARD6, MRPL11, XPOT, TMCC3, MLST8, PCNA, HSPB1, DNAJB11, OSMR, PRNP, TMEM147, SIAH2, TNFRSF12A, CARD19, CCDC59, BMP8B, NOCT, BCL7B, AQP3, ADRM1,
RPS15A, EIF2S1, S100A9, PIGH, AKIRIN1, SLBP, MLLT1, PDE6D, SLC25A28, SIX2, SRPX, IARS1, SNX6, CDC34, MYG1, SCAND1, CNOT12, RBBP5, TBC1D23, UQCR11, PXDC1, EFNA4, LBHD1, PCID2, RFC2,
TSR1, AXIN1, SERTAD1, ZCCHC24, RPN2, TTI1, PRR13, RANGAP1, ACTR1B, OBP2A, H3C14, CYP4A22, AUP1, ITPRIP, NAP1L1, CCDC126, POLE4, SECISBP2, MBP, EEF1B2, DAP3, MRPL14, MPHOSPH10, COX7A1, DDX21,
VPS72, ANGPTL7, UBAC2, PTRH1, STK25, NCK1, CDKN2AIP, BAG2, ZNF48, PRPS1L1, DCTPP1, EIF6, WTAP, VPS26C, WDR3, UBAP1, HSPA1L, TAF5L, FBXO25, H2BC13, YTHDF1, MAPKAPK3, SEPHS2, PNP, MRPS2,
PTTG1, COPE, UTP6, BBS10, DEK, FEM1B, GRB10, MIER1, ABCF2, ZZZ3, SLC1A3, FAM167B, MAP3K5, NHEJ1, SMIM3, ADPRS, PDCD6IP, RIOK3, TUBB4B, IL1RAP, NDUFB9, PHF20, DNAJA1, SNRPB, UHRF2,
TLE1, EVI2A, PIH1D1, MYNN, EIF3D, RFFL, GSTP1, JTB, DES, H2AC12, TNNI3, ST6GAL1, PRR18, DHPS, DNPEP, HMGB3, NOP14, ITSN2, DYNLT1, EBNA1BP2, PHF23, ATAD3A, SPMIP10, FBXO6, TRIM63,
C1QC, KEAP1, CFAP36, TIGD3, PUM3, DHX15, PTGER1, MED25, TWNK, UQCRQ, PLIN3, SUMO1, SLC36A4, EIF1, CYP4A11, STC1, TTC39B, SCGB3A1, BUD31, YIPF1, BIN3, MRPS12, DKC1, NOC3L, PAPOLA,
AIP, VPS37A, MED16, TTLL11, VRK3, HAUS6, LRWD1, SMARCC1, MRTO4, ERRFI1, DERPC, RP9, BMP8A, ZNF524, OSER1, DRAP1, GATAD2A, RPUSD3, LRRC59, PPIA, HPR, TMEM183A, KCMF1, DNAJB9, RCC1,
ZFP1, HOPX, LCE3D, RASSF5, RWDD1, ACOT8, PDE4B, PLA2G2A, RBM7, ETF1, POC1B, OR5B12, NDC1, HES6, SNX15, RALB, LAMTOR2, SP5, PNO1, IPO4, COQ10B, DCXR, TBCB, PI4KB, PLA1A,
SPOCK1, LMX1B, CAMK2N2, U2AF2, VKORC1L1, HEATR1, CHAC2, GNG5B, MAZ, PAIP1, ITPKC, S1PR4, MRPL22, USP53, LIMS1, TXNDC5, RDM1, ZFAND2B, UGCG, PLEKHA1, TAP1, CA12, KIR3DL1, STX12, AKAP8L,
PIM1, PCNX4, ELL, CENPO, APBA3, KICS2, USE1, GTF3A, DDIT4, PSMD11, SMTNL2, GDF15, SLC10A3, ZNF777, UBE2J1, ABCC4, BCAR1, GTF2B, SERPINB1, PSMA5, MANF, GNL2, TRAPPC5, COPS8, GNPNAT1,
PEF1, PAICS, HILPDA, DHRS7, PITX1, NEU1, FNDC4, NOLC1, EIF2B4, RMC1, DRG2, ARRDC2, OR4A15, UBL4A, TRAF3IP2, IRF7, MRPS35, PNPO, POLR2L, ZBTB35, COX6A2, ODC1, RPS6, BTG1, SEH1L,
RPS4X, B4GALT3, GRK6, POLR3GL, RB1CC1, HYOU1, CHUK, BCCIP, ACE2, RGS16, CEBPB, ZYX, TINF2, BRMS1L, MTHFD2, ZNF202, FAM32A, MRPS27, B3GNT5, IFITM1, SRPK1, ICAM2, TRIM62, DRG1, ABCE1,
AP1AR, ZBTB12, APEX2, POC1A, HBEGF, THAP3, FBXO5, PPIB, CDK2, GNG12, PINX1, RAB35, NXT1, SERPINF2, MRPL38, GEMIN4, SH3GLB1, SSU72, TRAF7, GMPPA, MRPL9, POR, SZRD1, ATF1, COMP,
NPFFR1, HECTD3, OSR1, SUN2, PTPN1, UBXN6, NOB1, PPRC1, APOL1, NAA10, SPTB, PLA2G15, CKS2, TEAD4, DNAJC1, ZBTB48, PPP1R1A, BFAR, RPS25, ECT2, PPA1, HSPB8, GTPBP4, DDX52, BZW1,
BCL6, FCGBP, OR1A2, FAF1, CDKN1A, NOG, ACIN1, IL18, PSMB2, YIF1A, HAND1, MTRR, NAA20, NGDN, GATM, NUAK2, RELA, CADM1, EMX1, WBP1L, CAP1, ICAM1, GCNT2, PSMD8, BARD1,
SOAT1, KCNAB2, PLAUR, ORC5, TPRA1, GAL, POSTN, CDCA7, ATG16L1, PSMA2, SPTY2D1, UBE2Q1, FUNDC2, LSM10, ALDOA, RPL13, PRLHR, MAK16, GIPC1, IL24, EZR, IMPA2, PFN1, PSMB6, CD14,
VSIG4, PRKRA, CCT3, NAMPT, PSMB1, INTS12, NEUROG2, GAS6, SPPL2A, TYROBP, EIF2A, GADD45G, UQCC2, CBLL1, MIEN1, TFE3, PSMB5, CR1, IFRD2, DLX6, XBP1, GNG5, OR2F1, NAXE, PFKFB3,
POLR1C, SRPRB, LYAR, TLR2, TRIP10, TBC1D15, ZNF410, BLOC1S1, FNDC8, FOXS1, POU3F3, SLC7A8, PDCL3, PDS5A, GMEB1, FBXO8, FOSL2, PAIP2, SMNDC1, GLUD1, RPUSD4, CYSTM1, PRKAB1, CBFB, NABP1,
PLEKHO1, CTSH, CTU1, TMEM97, KCNE2, AOX1, NAA38, BACH1, OR1M1, AMD1, NOP58, ERP44, PI4K2A, CTNS, KANSL2, KLHL40, IRS2, POLR1B, PLIN2, CDC42EP4, CTSB, GPS1, BOD1L2, TFEB, PRKAR2A,
ISCA2, TRMT1, YTHDF2, SMPD2, P2RX5, TMCO1, TAF1B, RPL30, ERGIC3, SPAST, TMEM45A, RNF115, SPR, FEV, NOL11, MIOS, RRS1, PRDX6, RABIF, CARS1, STKLD1, TUBG1, USP38, PPP4C, STX11,
MAFK, AMPD3, PPP4R2, PUF60, RAD23A, MXI1, SBNO2, APMAP, GGH, IRAK1, PRR15L, SOD2, UBXN4, CNIH4, SENP5, PAM16, IRAK2, FOXD3, H2AZ1, LMAN2, GMFG, FASTKD4, CDA, TUSC2, RNF41,
BNIP1, YWHAE, RSBN1, ALG3, ABHD17B, NDUFB3, DTX3L, SLC25A19, ARRDC3, NDUFA11, RPL36AL, ZNF274, RRAD, ZCCHC10, TMED10, UBE2M, CCL23, GIT1, NOP56, IKBIP, NELFE, POLR3D, MTFR1, GLUL, SCAMP2,
GET4, DCAF4L1, FBXO31, HSCB, PARD6A, GNL3, MTDH, ZDHHC9, NDUFB7, DUSP13B, CCDC107, LAMTOR5, RRAS, IER3, PRMT3, LY6K, TAF7, OPTN, GPN2, EEF2, KLHL8, SLC5A6, EIF2B2, CCT6A, USF1,
DNAAF2, TMBIM1, C5AR1, SMAP2, NCOA7, NENF, CXCL5, ATG101, MORF4L2, CCDC117, ABITRAM, CTSD, HNRNPF, NRBF2, RGS1, INPP5K, ANKRD2, ATOH1, UFD1, MBD1, INTS13, MRPS18A, TRNP1, SERPINA1, GNA13,
CD63, OR5D14, NIP7, DCTN2, IGFBP3, NPTX2, HSPA1B, AEN, ZNF473, TIMP1, MRPL41, CASP3, RBBP8, SSRP1, CARM1, FANCE, RANGRF, STOM, TIMM50, IL1R1, RALGDS, COG2, RPN1, GLRX, PPP1R27,
SF3B5, POLE3, RPL27A, CLPP, WNT7B, SDAD1, DPP9, AHSA1, ANKRD1, EPB41, BAG3, SCT, ARG2, ENDOG, TOR1AIP2, UTP4, SERHL2, RPL4, SGF29, ARL8B, CCDC7, PRMT5, NFE2L2, UIMC1, SEC11C,
DVL1P1, SPCS3, OR6C2, RPS23, LCE3A, STC2, MTA2, CEBPG, RASGEF1B, ZNF668, DERL2, IL10RB, FIS1, SERPINB8, EN2, EIF3E, AKR1C1, ECI1, SRA1, LRIF1, BUD23, MRPS34, METTL1, MAP1LC3B2, TFB2M,
NDUFS5, KIR2DS4, TXNL4B, PPP2R2A, SDF2L1, UBE2J2, OR1L4, DNAJB5, GABARAP, CCDC174, NME2, MED27, KMT5A, FAM89B, TMEM230, SERPIND1, LYL1, CLK3, SIRT6, EIF3I, GNB2, PRDX5, POLR2I, G3BP1, JADE3,
ACOT7, KIR3DL3, TEKT4, STRIP2, IL6R, GMNN, GORASP2, FKBP6, MSANTD3-TMEFF1, DDX56, MNMIP1, SLC30A2, NUP88, ATP6V0B, NRIP1, NANP, RPL36A, RNF185, RNF126, TRIM27, HDGF, FLVCR2, CHCHD2, C4B, EDF1,
NCBP2AS2, ZNF354A, PTTG3P, SESN2, NUDT14, CRY1, KCNG1, USP31, ABHD4, AHCY, PPP1R35, KIR2DL5A, SNAPIN, GSK3A, SSR2, GART, ABLIM2, C1QB, SGMS2, INTS6, HPCAL4, TSPAN8, PGM3, THAP1, H3C15,
PTPRU, CPNE8, PHOX2A, ARSK, TOMM22, TMEM216, AKIRIN2, BLOC1S2, TOMM7, CRLS1, TNFRSF1A, ACSL4, FCGR3B, HGS, LHX5, RPA2, IL12RB2, TP53RK, MRPL53, TMEM74, SLC39A1, EMC8, BAD, PNRC1, IVNS1ABP,
STEAP4, SCYL1, NGF, GNG13, BCAP29, VPS37C, SERPINE1, TMF1, MOCOS, MGAT1, CPSF3, CD55, NUTF2, HAUS1, GYPC, CD160, ABHD5, KRCC1, KHDRBS3, ELMOD1, CCT7, ILRUN, AP2S1, B4GALNT2, SAA4,
PDZK1IP1, RDH10, NFKBIL1, SPIB, C4B_2, SCN1B, RPL11, NME1-NME2, RAD21, ERLIN1, NEDD9, NEK7, RHOD, DPM2, MCM7, ZNF575, ERI1, BAG6, ZNF267, SDE2, EDEM2, DDX54, TP53, CHTF8, CRTC2,
SAP30BP, GRPEL1, SPSB3, WDR46, TANK, ECSIT, BEX1, MCOLN1, PGAP6, EIF4A1, ZNF653, NOP16

Gene list: Genes Down-Regulated In Non-myotonic Dystrophy Markers In Human Skeletal Muscle GSE48828
Study: GSE48828
